Set: Macitentan
Species: Homo sapiens
Database: Enrichr library Proteomics Drug Atlas 2023
Set type: proteins whose abundance changes after treatment with a compound
Resource: https://www.nature.com/articles/s41587-022-01539-0

Up-regulated or higher (148):
- TFAP2E (transcription factor AP-2 epsilon)
- PROSER3 (proline and serine rich 3)
- UQCRH (ubiquinol-cytochrome c reductase hinge protein)
- HGH1 (HGH1 cochaperone)
- GLMP (glycosylated lysosomal membrane protein)
- FBXO46 (F-box protein 46)
- KLF4 (KLF transcription factor 4)
- PAFAH1B2 (platelet activating factor acetylhydrolase 1b catalytic subunit 2)
- XIRP2 (xin actin binding repeat containing 2)
- PEX19 (peroxisomal biogenesis factor 19)
- ALPK3 (alpha kinase 3)
- LSM5 (LSM5 homolog, U6 small nuclear RNA and mRNA degradation associated)
- CHCHD4 (coiled-coil-helix-coiled-coil-helix domain containing 4)
- TTLL5 (tubulin tyrosine ligase like 5)
- KLF5 (KLF transcription factor 5)
- MCOLN2 (mucolipin TRP cation channel 2)
- SUPT7L (SPT7 like, STAGA complex subunit gamma)
- KIF27 (kinesin family member 27)
- SPC24 (SPC24 component of NDC80 kinetochore complex)
- RNF146 (ring finger protein 146)
- HLA-F (major histocompatibility complex, class I, F)
- ING4 (inhibitor of growth family member 4)
- CYTH1 (cytohesin 1)
- BBS10 (Bardet-Biedl syndrome 10)
- TNNI3K (TNNI3 interacting kinase)
- SLC5A6 (solute carrier family 5 member 6)
- WTIP (WT1 interacting protein)
- AZI2 (5-azacytidine induced 2)
- ARHGEF17 (Rho guanine nucleotide exchange factor 17)
- TPM4 (tropomyosin 4)
- ARL2BP (ARF like GTPase 2 binding protein)
- ZNF431 (zinc finger protein 431)
- ATXN7L3 (ataxin 7 like 3)
- LAMC3 (laminin subunit gamma 3)
- ZNF655 (zinc finger protein 655)
- ZNF451 (zinc finger protein 451)
- SHROOM1 (shroom family member 1)
- MGMT (O-6-methylguanine-DNA methyltransferase)
- STMN3 (stathmin 3)
- LATS2 (large tumor suppressor kinase 2)
- PDLIM2 (PDZ and LIM domain 2)
- CCDC138 (coiled-coil domain containing 138)
- CLIC6 (CLIC family member 6)
- FAM117B (family with sequence similarity 117 member B)
- CDK18 (cyclin dependent kinase 18)
- PET117 (PET117 cytochrome c oxidase chaperone)
- ST3GAL4 (ST3 beta-galactoside alpha-2,3-sialyltransferase 4)
- PRSS8 (serine protease 8)
- MALSU1 (mitochondrial assembly of ribosomal large subunit 1)
- BICRA (BRD4 interacting chromatin remodeling complex associated protein)
- RCHY1 (ring finger and CHY zinc finger domain containing 1)
- ALMS1 (ALMS1 centrosome and basal body associated protein)
- AHI1 (Abelson helper integration site 1)
- TMEM231 (transmembrane protein 231)
- SPHK2 (sphingosine kinase 2)
- BBS9 (Bardet-Biedl syndrome 9)
- EPS8 (EGFR pathway substrate 8, signaling adaptor)
- CXXC5 (CXXC finger protein 5)
- NME6 (NME/NM23 nucleoside diphosphate kinase 6)
- PHF1 (PHD finger protein 1)
- PMF1 (polyamine modulated factor 1)
- SLC25A39 (solute carrier family 25 member 39)
- CCDC18 (coiled-coil domain containing 18)
- GCH1 (GTP cyclohydrolase 1)
- YAP1 (Yes1 associated transcriptional regulator)
- CCDC91 (coiled-coil domain containing 91)
- SCAND1 (SCAN domain containing 1)
- ARL16 (ARF like GTPase 16)
- AKT1S1 (AKT1 substrate 1)
- RCN2 (reticulocalbin 2)
- ENTR1 (endosome associated trafficking regulator 1)
- RNF34 (ring finger protein 34)
- DNAH6 (dynein axonemal heavy chain 6)
- UBE2E2 (ubiquitin conjugating enzyme E2 E2)
- PRSS12 (serine protease 12)
- SNX33 (sorting nexin 33)
- SLC26A11 (solute carrier family 26 member 11)
- TNFAIP1 (TNF alpha induced protein 1)
- SZT2 (SZT2 subunit of KICSTOR complex)
- AFG1L (AFG1 like ATPase)
- PABPC1 (poly(A) binding protein cytoplasmic 1)
- GSKIP (GSK3B interacting protein)
- PBLD (phenazine biosynthesis like protein domain containing)
- MYH15 (myosin heavy chain 15)
- PIM1 (Pim-1 proto-oncogene, serine/threonine kinase)
- VIM (vimentin)
- ZEB1 (zinc finger E-box binding homeobox 1)
- ALPK1 (alpha kinase 1)
- UBTD1 (ubiquitin domain containing 1)
- CDX2 (caudal type homeobox 2)
- HFE (homeostatic iron regulator)
- DCAF4 (DDB1 and CUL4 associated factor 4)
- SYN1 (synapsin I)
- PDCD7 (programmed cell death 7)
- AMACR (alpha-methylacyl-CoA racemase)
- H3C1 (H3 clustered histone 1)
- NFKBIA (NFKB inhibitor alpha)
- ATG10 (autophagy related 10)
- RNF115 (ring finger protein 115)
- RPGR (retinitis pigmentosa GTPase regulator)
- CMC1 (C-X9-C motif containing 1)
- CRELD1 (CRELD disulfide isomerase 1)
- RNF8 (ring finger protein 8)
- DMWD (DM1 locus, WD repeat containing)
- CDC25A (cell division cycle 25A)
- E2F8 (E2F transcription factor 8)
- ZNF428 (zinc finger protein 428)
- PMS1 (PMS1 homolog 1, mismatch repair system component)
- TMC4 (transmembrane channel like 4)
- DMAC2L (distal membrane arm assembly component 2 like)
- CCDC150 (coiled-coil domain containing 150)
- PFN2 (profilin 2)
- GLT8D2 (glycosyltransferase 8 domain containing 2)
- KLC1 (kinesin light chain 1)
- DNAJC24 (DnaJ heat shock protein family (Hsp40) member C24)
- DYNC2LI1 (dynein cytoplasmic 2 light intermediate chain 1)
- PKD2 (polycystin 2, transient receptor potential cation channel)
- CLN8 (CLN8 transmembrane ER and ERGIC protein)
- SLC44A1 (solute carrier family 44 member 1)
- ZNF57 (zinc finger protein 57)
- HELQ (helicase, POLQ like)
- KAT5 (lysine acetyltransferase 5)
- GREB1L (GREB1 like retinoic acid receptor coactivator)
- ZDHHC12 (zDHHC palmitoyltransferase 12)
- IL6ST (interleukin 6 cytokine family signal transducer)
- MT1E (metallothionein 1E)
- PWWP2B (PWWP domain containing 2B)
- ADGRA3 (adhesion G protein-coupled receptor A3)
- CCDC57 (coiled-coil domain containing 57)
- MT2A (metallothionein 2A)
- TCTN2 (tectonic family member 2)
- STRIP2 (striatin interacting protein 2)
- DERPC (DERPC proline and glycine rich nuclear protein)
- RTL6 (retrotransposon Gag like 6)
- ANTKMT (adenine nucleotide translocase lysine methyltransferase)
- PTMA (prothymosin alpha)
- ZNF12 (zinc finger protein 12)
- KLHDC10 (kelch domain containing 10)
- MYRF (myelin regulatory factor)
- NCOA6 (nuclear receptor coactivator 6)
- RABEP1 (rabaptin, RAB GTPase binding effector protein 1)
- DMTN (dematin actin binding protein)
- DYNLT3 (dynein light chain Tctex-type 3)
- LIPT1 (lipoyltransferase 1)
- BRWD3 (bromodomain and WD repeat domain containing 3)
- TPM1 (tropomyosin 1)
- UST (uronyl 2-sulfotransferase)
- RELT (RELT TNF receptor)

Down-regulated or lower (141):
ABHD2, ABTB2, ACAP3, ANKEF1, ARG2, ARL15, ARSK, B4GALT2, BAIAP2, BAZ2B, BCL7B, C1D, C2CD3, CASKIN1, CCDC158, CCDC167, CCT6B, CDKN1A, CEP120, CFAP410, CLN3, CNST, COP1, CPPED1, CRAT,
CYP2U1, DCAF5, DGAT1, ELOVL6, ENO1, ENTPD7, EPB41L5, FAN1, FAS, FAT2, FBXO44, FGFBP1, FN1, FYRD1, GANC, GGT7, GPBP1, GPR161, GPRASP2, GRID1, HAL, HAUS1, HBA1, HBB, HYKK,
IFFO1, IFIT1, IGFBP3, IMPA2, IP6K2, IRF7, JARID2, KBTBD11, KCTD18, KIZ, KPNA5, LENG9, LEPROTL1, LMF1, LRFN3, MAP3K11, MARCHF7, MDM2, MIGA2, MIIP, MITD1, MPV17L2, MRPL50, MTRES1, MYH13,
NAP1L1, NF1, NKAPD1, NR1D2, NUDT6, OTUD3, PFKFB1, PIP, PLA2G6, PLCB4, PLD1, PLEKHA3, PML, PRRG1, PTS, RASAL1, RASGRP2, RBM20, RETREG1, RHOD, RMDN2, RNF41, ROR1, RTL8C, SDHAF4,
SGCE, SH3BGRL2, SNX11, SNX16, SNX25, SORT1, SPICE1, SPOPL, STARD3NL, STX10, TEX15, TFAP2A, TINAGL1, TMEM184A, TMEM38B, TMEM39B, TMEM51, TMEM94, TMOD2, TNFSF9, TPRG1L, TRAPPC6A, TRIAP1, TRIM44, TSTD1,
TTYH2, UBIAD1, ZCCHC17, ZDHHC2, ZFP36, ZFP64, ZNF200, ZNF224, ZNF263, ZNF37A, ZNF485, ZNF623, ZNF721, ZNF729, ZNF888, ZSCAN5A
